Single-Cell Epigenomics Maps Continuous GSE96772 1
Homo sapiens, Enrichr library RNAseq Automatic GEO Signatures Human

Study: GSE96772
Set type: genes differentially expressed between conditions of a GEO RNA-seq study

Up-regulated or higher (250):
ABL1, AC006011.4, ACKR3, ACTB, ACTG1, ACTR2, AFF3, AHNAK, AHNAK2, AHR, AL590762.11, ALDH2, ALOX5AP, AMIGO3, ANXA2, ANXA5, ARHGAP26, ARPC5, ATG13, B4GALT1, BAHCC1, BCL2, BCL6, BHLHE40, BLNK,
BMF, BSCL2, BTLA, CACNA2D3, CAP1, CBX1, CBX5, CCDC50, CD180, CD74, CD86, CD93, CDC42, CEBPD, CHRNA1, CLCN5, CORO1C, COTL1, CS, CSF1R, CTSS, CXCR4, CYB5R3, CYBB, CYP2S1,
DCANP1, DEK, DOCK10, DOCK2, DOCK8, DPYSL2, DTX4, EGR1, EIF4EBP2, EMP3, ERCC1, ESYT1, FAM117B, FBXO11, FCER1A, FCGR2A, FCHSD2, FCRLA, FGD2, FGL2, FKBP1A, FKBP5, FLNA, FLT3, FMN1,
FUS, GABARAP, GLIPR2, GNAI2, GNAS, GOLGA8N, GPR183, GPSM3, GRB2, GRN, GSN, H2AZ2, HAVCR2, HCFC1, HCLS1, HDAC9, HIGD2A, HIP1, HLA-DMA, HLA-DMB, HLA-DOA, HLA-DPA1, HLA-DPB1, HLA-DQA1, HLA-DQB1,
HLA-DRA, HLA-DRB1, HLA-DRB3, HLA-DRB5, HMGN1, HOOK3, IDH2, IGF2R, IGSF6, IKZF1, IL16, IL17RA, IL1R2, INSR, IQGAP1, IRF2BP2, IRF8, ITGAL, ITGB2, ITGB7, JAML, KCNC3, KCNE5, KCTD12, KHDRBS1,
KIF11, KIF17, KLF13, KLF16, KLF9, LAPTM5, LCP1, LGALS1, LGMN, LILRA1, LILRB4, LRRFIP1, LY6E, LY86, LYZ, MAF1, MAP2K7, MEF2D, MICAL1, MPEG1, MRAS, MRTFA, MYADM, MYH9, MYO1E,
NAIP, NAPSB, NCAPD2, NLRP3, NREP, NUCKS1, NUDT16, OAZ1, OSBPL11, OTULIN, P2RY14, PAK1, PALM2AKAP2, PDE4DIP, PDE7A, PIK3AP1, PLAC8, PLCXD2, PLEC, PLP2, PLXNB2, POU2F2, PPFIA4, PPP1R16B, PPP1R18,
PPP1R9B, PREX1, PRKAR1A, PRMT2IP, PSAP, PTAFR, PTPN1, PTPN6, PTPRC, RAB1B, RAB31, RASD1, RBM38, RBM47, RCAN3, RGS1, RIMBP3, RNASE6, RUNX1, RUNX2, S100A10, S100A9, SAMHD1, SCPEP1, SEL1L3,
SEPTIN6, SERPINB8, SFT2D2, SGK1, SGO1, SH3BGRL3, SH3KBP1, SHLD1, SIGLEC14, SLC35E2B, SLC38A1, SLC38A12, SLC39A9, SPECC1, SPIB, SRGAP2, ST14, SUN2, TACC1, TAF2, THEMIS2, TIFAB, TIPE1, TLN1, TLNRD1,
TMSB10, TMSB4X, TNFRSF1B, TOP2A, TP53I11, TPM3, TPM4, TPP1, TUBB, TYROBP, UCP2, UGCG, UQCRFS1P1, VASH1, VCAN, VIM, VTI1B, WDFY4, YWHAE, YWHAZ, ZBTB33, ZFP36, ZNF106, ZNF385A, ZNF385C

Down-regulated or lower (250):
ABCB1, ABLIM1, ABTB2, AC010970.2, AC145212.2, ACACA, ADAM22, ADGRG3, AFF2, ANK1, ANKRD37, ANPEP, ANXA1, APLP2, AZU1, BMS1P7, CABLES1, CALN1, CALR, CAT, CAVIN1, CCDC17, CCND2, CD24, CD34,
CDK6, CEP131, CHRNB1, CHST15, CITED2, CLEC5A, CLN6, CLU, COX19, CPA3, CRELD1, CSF3R, CST7, CTSE, CTSF, CTSG, CXCL2, CYGB, CYP2D7, DDAH1, DEAF1, DHX37, DKK3, DOK3, DPY19L2P2,
DRC4, DSG2, DYNC2I2, DYTN, EBF1, EBLN2, ECE2, EEF1A1, EIF2AK3, EIF3A, ELANE, EREG, ERLIN1, ETV6, FAM193B, FAM227B, FAM43A, FAM86C1P, FGD5, FGFR1, FKBP8, FNDC3B, FOXO1, FUNDC2, GAPDH,
GATA2, GBP4, GNA15, GPA33, GPRASP2, GRAP, H1-3, H4C6, HGH1, HIVEP2, HLA-A, HMGN5, HSP90B1, HSPA5, HSPB6, IER3IP1, IFI6, IFITM3, IGLL1, IGLON5, INO80B-WBP1, IRF3, ITGA9, KIRREL1, KLF3,
LEF1, LIN37, LMO2, LNX2, LRP5, LRP5L, MAMDC2, MAP3K6, MAP7, MCTP2, MEPCE, MME, MMRN1, MPL, MPO, MRPL15, MRPL37P1, MRPL40, MSI2, MT-CO1, MT-CO2, MT-CO3, MT-CYB, MT-ND1, MT-ND2,
MT-ND3, MT-ND4, MT-ND4L, MT-ND5, MTARC1, MTATP6P1, MTDH, MTND2P28, MTRNR2L1, MTRNR2L10, MTRNR2L11, MTRNR2L12, MTRNR2L6, MTRNR2L8, MUC1, MYB, MYC, MYCN, NCOA7, NKX2-3, NNAT, NPM1, NPR3, NTSR1, NUCB2,
NUCLEOLIN, OAS3, PARD3, PAX5, PCBP3, PCDHGB7, PCSK5, PCYOX1L, PDIA3, PGLYRP2, PITPNM2, PLAGL2, PLCH1, PLTP, PMEL, PODXL2, POU2AF1, PPCDC, PROM1, PRSS2, PRTG, PRTN3, PRX, PSMB5, QSOX2,
RAB11FIP3, RAG2, RASGRP3, RASL11A, RIOK3, RLIMP1, RNASE3, RNF152, RNF217, RNMT, RP11-295P9.13, RP11-468E2.6, RP11-507K12.1, RP11-544M22.13, RP11-831F12.3, RPL13, RPL7, RPL7A, RPS24, RPS25, RPS6, RYK, S1PR1, SELENOP, SEPTIN8,
SERPINB1, SH3BGRL2, SLC18A2, SLC35H1, SLC41A1, SLC45A3, SLC8A3, SLMAP, SMAD1, SMIM10, SOCS2, SPATC1L, SPINT1, SPRY1, SRGN, STAC, STOX2, STYXL2, SYNJ2BP-COX16, TAF6, TAL1, TCF15, TCF7, TCF7L2, TESMIN,
TFG, TGFBRAP1, TGIF1, TM7SF3, TMEM216, TMEM88, TNFRSF1A, TP53INP1, TRBV12-3, TRIM9, TSPOAP1, U2AF2, UBASH3B, VAMP5, VAT1, VPREB1, VPREB3, WWC2, XRCC1, ZBTB47, ZHX2, ZNF205, ZNF502, ZNF507, ZNF653
